Organism: Homo sapiens
Source: Enrichr library LINCS L1000 Chem Pert
Set type: genes differentially expressed after treatment with a drug or compound
Resource: https://clue.io/

Up-regulated or higher (31):
TFPI2, HLA-DQA1, LAMP2, GNG11, PDZK1IP1, MYLK, AKR1C3, KRT81, HK1, PRKCA, IGFBP2, MTMR11, MSMO1, HMOX1, SESN1, APLP2, PLEKHF2, SRC, CEBPA, MTSS1, KYNU, PBX3, TBC1D9B, ID2, IRF9,
SERINC5, VAT1, CASP1, CFD, IGFBP5, GATM

Down-regulated or lower (62):
ITGB5, CEMIP2, HSPD1, PNP, IFITM1, IGHM, CCN1, THBS2, CRELD2, TIMP3, IER3, SLCO4A1, BAZ1A, AQP3, CXCL14, MMP9, HES1, COL5A1, MLF1, GUCY1A1, MAFF, TCFL5, SPARC, HSP90B1, ASPN,
EMP1, DUSP6, BGN, SLC2A3, NEBL, GYG1, SDF2L1, COL5A2, GNAS, MYBPC1, MAGEA3, IFITM3, ATP1B1, CEACAM1, HOPX, YBX3, COL3A1, INHBA, CCN2, DDX21, DCN, JAG1, TNFAIP6, PAICS, XBP1,
RGCC, TNNC1, SELENOP, ZC3H15, NDN, ADAM9, MAGEA6, SRP72, AREG, CASP7, KRT18, HSP90AA1

Gene list: LJP007 HEPG2 24H-AZ-628-3.33
